Set: CPC020 A375 6H-evista-10.0
Species: Homo sapiens
Database: Enrichr library LINCS L1000 Chem Pert
Set type: genes differentially expressed after treatment with a drug or compound
Resource: https://clue.io/

Up-regulated or higher (21):
ERG28, ATXN10, ITGA2B, POU3F2, HUS1, ITGA6, PWP1, EHD2, HTR5A, ZNF10, PRPSAP2, HUNK, PSIP1, UBR7, TBC1D1, IL16, ATOSB, IFT81, CFAP68, CSK, PIGF

Down-regulated or lower (16):
AKT3 AMZ2 BAD BLK C6orf62 CBL CEBPE CIB2 COL8A1 DKK3 ZNF79 ZNF91 ZNHIT3 ZNHIT6 ZSCAN18 ZSCAN2
